Clobetasol propionate_RKO
Homo sapiens, Harmonizome dataset Tahoe Therapeutics Tahoe 100M Perturbation Atlas

Clobetasol propionate perturbation in RKO cell line (Tahoe Therapeutics)

Set type: drug perturbation
Association: gene-drug perturbation associations by differential expression of gene following drug perturbation
Measurement: gene expression by RNA-seq

Increased expression (100):
- SEMA3A (semaphorin 3A)
- ZNF438 (zinc finger protein 438)
- HDAC9 (histone deacetylase 9)
- PABPC1 (poly(A) binding protein cytoplasmic 1)
- FRMD6 (FERM domain containing 6)
- HMGA2 (high mobility group AT-hook 2)
- LPP (LIM domain containing preferred translocation partner in lipoma)
- NAV3 (neuron navigator 3)
- HSP90B1 (heat shock protein 90 beta family member 1)
- NABP1 (nucleic acid binding protein 1)
- EGR1 (early growth response 1)
- RPL7 (ribosomal protein L7)
- PPP1R15A (protein phosphatase 1 regulatory subunit 15A)
- INTS6 (integrator complex subunit 6)
- CALR (calreticulin)
- TTR (transthyretin)
- EEF2 (eukaryotic translation elongation factor 2)
- FRMD4A (FERM domain containing 4A)
- EXOC4 (exocyst complex component 4)
- HSP90AB1 (heat shock protein 90 alpha family class B member 1)
- DLC1 (DLC1 Rho GTPase activating protein)
- TMBIM6 (transmembrane BAX inhibitor motif containing 6)
- SSR3 (signal sequence receptor subunit 3)
- BNC2 (basonuclin zinc finger protein 2)
- CANX (calnexin)
- SAMD12 (sterile alpha motif domain containing 12)
- HSPA5 (heat shock protein family A (Hsp70) member 5)
- NAV2 (neuron navigator 2)
- EEF1G (eukaryotic translation elongation factor 1 gamma)
- IQCJ-SCHIP1 (IQCJ-SCHIP1 readthrough)
- HERC4 (HECT and RLD domain containing E3 ubiquitin protein ligase 4)
- PCNX4 (pecanex 4)
- C2CD2 (C2 calcium dependent domain containing 2)
- PHF3 (PHD finger protein 3)
- ZCCHC7 (zinc finger CCHC-type containing 7)
- PGK1 (phosphoglycerate kinase 1)
- PDIA3 (protein disulfide isomerase family A member 3)
- SUPT3H (SPT3 homolog, SAGA and STAGA complex component)
- FLNA (filamin A)
- FHIT (fragile histidine triad diadenosine triphosphatase)
- ARHGAP22 (Rho GTPase activating protein 22)
- REV3L (REV3 like, DNA directed polymerase zeta catalytic subunit)
- CUTC (cutC copper transporter)
- SQSTM1 (sequestosome 1)
- PTPRG (protein tyrosine phosphatase receptor type G)
- ITPR3 (inositol 1,4,5-trisphosphate receptor type 3)
- HNRNPA2B1 (heterogeneous nuclear ribonucleoprotein A2/B1)
- HLA-A (major histocompatibility complex, class I, A)
- PHC2 (polyhomeotic homolog 2)
- SCD (stearoyl-CoA desaturase)
- MYRFL (myelin regulatory factor like)
- AEBP2 (AE binding protein 2)
- DDR2 (discoidin domain receptor tyrosine kinase 2)
- DGKI (diacylglycerol kinase iota)
- MSI2 (musashi RNA binding protein 2)
- MYL6 (myosin light chain 6)
- PLEKHA6 (pleckstrin homology domain containing A6)
- WNT2B (Wnt family member 2B)
- TRMT11 (tRNA methyltransferase 11)
- CAST (calpastatin)
- STAU2 (staufen double-stranded RNA binding protein 2)
- CAMK2D (calcium/calmodulin dependent protein kinase II delta)
- FNIP1 (folliculin interacting protein 1)
- ZSWIM6 (zinc finger SWIM-type containing 6)
- SND1 (staphylococcal nuclease and tudor domain containing 1)
- KCNMB4 (potassium calcium-activated channel subfamily M regulatory beta subunit 4)
- SHC1 (SHC adaptor protein 1)
- CALD1 (caldesmon 1)
- ARHGEF28 (Rho guanine nucleotide exchange factor 28)
- RPL35A (ribosomal protein L35a)
- TPM4 (tropomyosin 4)
- TBC1D5 (TBC1 domain family member 5)
- ARIH1 (ariadne RBR E3 ubiquitin protein ligase 1)
- GOLGB1 (golgin B1)
- ERC1 (ELKS/RAB6-interacting/CAST family member 1)
- LOC102724023 (glutamine amidotransferase class 1 domain containing 3B)
- CTBP2 (C-terminal binding protein 2)
- NOP2 (NOP2 nucleolar protein)
- SLC20A2 (solute carrier family 20 member 2)
- TENM3 (teneurin transmembrane protein 3)
- P4HB (prolyl 4-hydroxylase subunit beta)
- SGMS2 (sphingomyelin synthase 2)
- LARP1B (La ribonucleoprotein 1B)
- APLP2 (amyloid beta precursor like protein 2)
- MSH4 (mutS homolog 4)
- EMP1 (epithelial membrane protein 1)
- ENO2 (enolase 2)
- ITPR1 (inositol 1,4,5-trisphosphate receptor type 1)
- ZNF407 (zinc finger protein 407)
- MLEC (malectin)
- FRAS1 (Fraser extracellular matrix complex subunit 1)
- GPATCH2L (G-patch domain containing 2 like)
- TTC3 (tetratricopeptide repeat domain 3)
- GNPDA1 (glucosamine-6-phosphate deaminase 1)
- SAMD4A (sterile alpha motif domain containing 4A)
- FOS (Fos proto-oncogene, AP-1 transcription factor subunit)
- RB1 (RB transcriptional corepressor 1)
- ERCC1 (ERCC excision repair 1, endonuclease non-catalytic subunit)
- CLEC11A (C-type lectin domain containing 11A)
- ALKBH5 (alkB homolog 5, RNA demethylase)

Decreased expression (100):
MT2A, ACTG1, RPS2, RPS6, SERPINE1, GAPDH, ITGB1, TPT1, UBR5, STC1, RBM39, POTEF, RPL7A, PTMA, STAT1, PTK2, RPLP2, JMJD1C, RPS12, AKAP12, IGF2BP2, KMT2E, TPD52, RBPJ, RLF,
ZFAND3, PPP2R2A, SET, UBA6, ELL2, CELF1, KMT2C, CDK17, BIRC2, NDRG1, ETS1, RASA2, PSME4, RPS3, TAF1D, RPL37A, BHLHE40, NFKBIZ, SEPTIN7, CAPRIN2, BTAF1, CAPN2, RBM25, RPLP1, ERO1A,
WDR43, RUNX1, EXT1, KDM3A, MAST4, ECPAS, TMSB10, RPS19, USP3, RPS21, RPL9, PRKRIP1, PTBP2, PRRC2B, TM4SF1, GNAS, MAPK8, NPM1, TNFRSF10D, PRRC2C, SCAF11, USP34, NCKAP1, MATR3, KDM2A,
CTTNBP2NL, YWHAZ, ZNF292, CD44, MAP4K5, HIVEP2, ATAD2, SRPK2, MYO9B, EEF1A1, ARHGEF12, RPS8, RPL35, RNF24, YEATS2, ZFC3H1, PUM2, RPL19, SPAG9, GPHN, RECQL, SBF2, FUBP3, RPS24, HSPA9
